# CRCGN008_HEPG2_24H:P14

Organism: Homo sapiens
Source: Harmonizome dataset Carcinogenome Chemical Perturbation Carcinogenicity Signatures
Set type: small molecule perturbation
Association: gene-small molecule perturbation associations by differential expression of gene following small molecule perturbation
Measurement: gene expression by L1000 assay

3,3'-dimethylbenzidine.2hcl 20.2 um perturbation at 24 h in HEPG2 (Carcinogenome)

Increased expression (39):
NUDT9, PPARG, ADGRE5, EPHB2, CBR3, ATP11B, RFNG, INPP4B, NOSIP, LOC122526780, CASP2, EGF, HYOU1, NUCB2, HLA-DRA, ZNF589, JADE2, CRTAP, CHN1, NFE2L3, MAPKAPK5, CASP10, NSDHL, PMM2, PLSCR3,
PSIP1, SBNO1, GPA33, STT3A, PRPF39, SHCBP1, SCRIB, ATAD2B, ATP12A, HELLS, LRIG2, NR3C2, NIP7, HAUS6

Decreased expression (33):
TARBP1 CDC20 SLC25A13 DNM1L TLCD3A TRIB3 ZMIZ1 RBM15B GNAS PEG10 CCNB2 ELL2 ALDH1A1 PGM1 DDX3Y NRIP1 ERO1A CTPS1 HAMP ITPKC CACNB4 GSK3B EYA1 CST1 TRPS1
RNF167 TXNDC9 HSPA8 GRIA3 CLTB CST2 CBX5 UNC13A
